# EXOC7

Organism: Homo sapiens
Source: CM4AI KOLF21J CRISPRi Gene Perturbation Atlas, Harmonizome

Up-regulated genes (213):
ABCG5, ADAM10, ADAMTS19, ADCY4, ADGRD1, ADGRD2, ADGRE5, ADH4, AKAP3, AKR7A3, ANKRD61, ARL17B, ARR3, ASB2, ASB6, ASGR2, ASMT, ATP1A4, ATP5MGL, ATP5MK, AUP1, BANP, BATF2, BMP2K, BTBD19,
BTG3, BTNL8, C1QTNF7, CA3, CA4, CATIP, CCDC110, CCDC152, CCDC157, CCDC163, CCDC27, CCDC88B, CD19, CELA2B, CES4A, CHGB, CLDN18, CLIC5, CLSTN2, CNTN2, CNTN5, COL11A2, CPHXL2, CPXM1, CRLF2,
CRYGB, CSDC2, CTRL, CXCR2, CXCR4, CYP2B6, CYP46A1, DMP1, DNAAF19, DOCK8, EDN2, EDN3, EEF1AKMT3, EIF3CL, ELAVL2, ELF3, ENTPD2, EPO, ERICH5, FAM89A, FBXO43, FCMR, FGF20, FNDC7, FXYD2,
GABRB2, GATA4, GJC2, GNA14, GNRHR, GPR12, GPR61, GPR78, HAPLN1, HHEX, HLA-DPA1, HMGXB3, HSPB6, IGFBP7, IHO1, IL17D, IL19, INAFM1, IRX5, ITGB7, JSRP1, KANK4, KCNJ10, KCNRG, KCTD4,
KDM4D, LAPTM5, LEFTY1, LMCD1, LOXL4, LRRIQ1, LSMEM1, MAP6, MCHR1, METTL5, MFNG, MINDY4B, MLKL, MMP21, MRO, MROH5, MTHFD1L, MTMR11, MYBPHL, MYH4, MYO18B, NASP, NIF3L1, NLRP3, NOBOX,
NOP58, NOXRED1, NUDT12, NUFIP1, NUTM2E, NXPH3, NYAP1, OAF, ODAD4, OR2H2, OR56A4, OSBPL11, OTOP2, OXT, PABPC1L2A, PARVG, PAX6, PAX7, PCDHA13, PCDHGB6, PDYN, PF4, PFKFB1, PLA2G4B, PLAG1,
PLXNA4, PMAIP1, PNPLA1, PPDPF, PRAP1, PRB2, PRSS21, PRTN3, PXDC1, RAB3IL1, RABGEF1, RASSF9, RCC2, RCSD1, RHOXF2, RND2, RPH3A, RPRML, RPS10, RPS23, RSPH1, RUVBL1, S1PR5, SAXO5, SCARF1,
SERPINE1, SH2D7, SHISAL2A, SHISAL2B, SHLD3, SIGLEC15, SLC19A3, SLC26A8, SLC26A9, SLC47A1, SLCO3A1, SOX10, SPTB, SPTBN5, STXBP4, SULT2A1, SUSD5, SYTL3, TENT5D, TFPI, TMED3, TMEM151A, TMEM238L, TMEM67, TP73,
TRAF3IP3, TRMT10A, TRPV2, UBOX5, UBR5, UCK2, VPS39, WDR72, YIPF7, ZCCHC18, ZNF619, ZNF764, ZNF804B
